Organism: Homo sapiens
Source: Harmonizome dataset NIBR DRUG-seq U2OS MoA Box Gene Expression Profiles
Set type: drug perturbation
Association: gene-drug perturbation associations by differential expression of gene following drug perturbation
Measurement: gene expression by RNA-seq

Decreased expression (11):
- RPL11 (ribosomal protein L11)
- NFKBIA (NFKB inhibitor alpha)
- LRRC37B (leucine rich repeat containing 37B)
- RXYLT1 (ribitol xylosyltransferase 1)
- MYL6 (myosin light chain 6)
- RPS14 (ribosomal protein S14)
- RBPJ (recombination signal binding protein for immunoglobulin kappa J region)
- HRNR (hornerin)
- SAV1 (salvador family WW domain containing protein 1)
- SPG21 (SPG21 abhydrolase domain containing, maspardin)
- CMTM3 (CKLF like MARVEL transmembrane domain containing 3)

Gene list: AD-41-WB70_0.01uM
Dose=0.01uM, {5-[2-(2,6-Dichloro-phenyl)-3H-benzoimidazol-5-yl]-[1,3,4]oxadiazol-2-yl}-(6-methyl-pyridin-3-yl)-amine, Diacylglycerol Acyltransferase type 1 (DGAT-1) Inhibitors targeting DGAT1 (Novartis, 25235948)
Link: https://pubchem.ncbi.nlm.nih.gov/compound/25235948
